# Genes Up-Regulated In Genes Changed In HDACi 4B Vs Vehicle Treated Friedreich Ataxia Carrier Blood Cells GSE30933

Organism: Homo sapiens
Source: Enrichr library HDSigDB Human 2021
Set type: gene signatures collected for Huntington's disease research
Resource: https://www.hdinhd.org/

Genes (739):
A4GALT, ABCA3, ABCA7, ABCB1, ABHD8, ABLIM1, ABLIM2, ACACB, ACP6, ACRBP, ACSF2, ACTRT3, ADAMTS4, ADAMTS6, ADAMTSL5, ADARB1, ADCY4, ADGRA2, ADGRL1, ADM2, AHDC1, AK3, AKAP7, ALDOC, ALS2CL,
AMOT, AMZ2, ANG, ANGPTL6, ANKRD55, ANO8, ANXA1, AP3M2, APLP1, ARAP3, ARHGAP32, ARHGEF10, ARL4A, ARMCX2, ARMCX5-GPRASP2, ASAP3, ASNS, ASPRV1, ATF7IP2, ATL1, ATP1B2, ATP23, ATP2A3, ATP2B4, ATP6V0E2,
ATP6V1E2, AXIN2, B4GALT3, B4GALT4, BAG3, BAIAP2L1, BCL6, BCL9, BCORL1, BET1L, BEX3, BIVM, BMERB1, BMP4, BNIPL, BSPRY, C1RL, CA11, CACFD1, CACNA1F, CALY, CAMK2N1, CAMLG, CAMTA1, CAPN11,
CAPN12, CARD10, CAVIN1, CBX2, CBX7, CCDC106, CCDC66, CCNB1IP1, CCR9, CD5, CD96, CDC42EP4, CDC50B, CDCA7L, CDCP1, CDK6, CDK9, CDKN1C, CDS1, CEP68, CEP70, CEP85, CEP95, CERCAM, CGN,
CHD9, CKB, CLDN12, CLDN7, CLEC12A, CLEC5A, CLIC5, CLIP3, CLYBL, CMTM4, CNFN, CNN3, CNPY4, CNTNAP1, COL18A1, COL1A1, COL6A1, COL6A2, COL6A3, COL9A2, COQ3, CORO2A, CORO6, COX19, CPLX1,
CPT1C, CR2, CRIP2, CROCC, CSNK1E, CTIF, CTNNAL1, CTRC, CUBN, CXADR, CXCR1, CXCR4, CXCR6, CXXC4, CYFIP2, CYP2R1, CYP4F22, DAPK2, DBN1, DBNDD1, DCHS1, DDIT4, DENND2C, DHDH, DHRS13,
DLK2, DLL1, DLL3, DNAAF11, DNAJB2, DNAJC12, DNHD1, DNM1, DNM3, DOCK3, DOCK9, DOK4, DUSP14, DUSP16, DYRK3, ECRG4, EEF1A2, EFEMP2, EFHD1, EFNA1, EFNA4, EIF4G3, ELAPOR1, ELOVL4, EMC9,
EML2, ENO2, ENPP4, EPB41L5, EPHA1, EPHB6, ERBB3, ERRFI1, EXTL2, EZR, F12, F2RL1, F5, FADS3, FAM107B, FAM131B, FAM171A1, FAM181B, FAM184A, FAM216A, FAM241B, FANCE, FBLN5, FBXL14, FBXL15,
FBXL16, FBXO2, FBXO32, FBXO34, FBXO44, FERMT2, FEZ1, FGF11, FGF9, FGFRL1, FHL1, FILIP1L, FLNB, FLT4, FLYWCH1, FNDC11, FOXA3, FOXC1, FOXD1, FOXD2, FOXO1, FOXO3, FOXO4, FOXP4, FRMD6,
FSD1, FXYD1, FXYD2, FXYD7, FYCO1, FZD3, GALR2, GAMT, GARRE1, GATA3, GCAT, GCHFR, GCSAM, GDPD3, GFI1, GIPC1, GJC2, GLS2, GNA11, GNG8, GNL1, GOLGA7B, GPC2, GPHN, GPR171,
GPRASP2, GPRIN3, GPX3, GRIN3B, GRK5, GSE1, GSPT2, GSTM3, GTF2IRD1, GZMA, H1-10, H1-2, H2AJ, H2AZ1, H2BC11, H2BC5, H3C13, H3C14, H3C15, H4C1, H4C11, H4C12, H4C13, H4C14, H4C15,
H4C16, H4C2, H4C3, H4C4, H4C5, H4C6, H4C8, H4C9, HABP4, HCFC1R1, HECTD2, HECW2, HES6, HLCS, HOOK1, HOOK2, HOXB7, HSD17B6, HSD17B8, HSF4, HSPA2, HTRA1, ICA1, ICAM2, ID2,
IFT140, IL16, IL18R1, ILDR1, INPP4B, IRF6, IRS1, ISYNA1, ITGA3, ITGB1BP2, ITGB7, ITK, ITM2C, IZUMO4, JAG2, JAKMIP3, JARID2, JSRP1, KANK3, KAT6A, KAT8, KATNAL1, KCND1, KCNH3, KCTD21,
KISS1R, KLF12, KLF9, KLHDC9, KLRG1, KRT18, KRT2, L1CAM, L2HGDH, LAMA5, LAPTM4B, LAYN, LLGL1, LMBR1L, LPIN1, LRG1, LRRC1, LRRC20, LRRC23, LRRC56, LTBP4, LY9, LYPD3, LYST, LZTS1,
LZTS3, MACROD1, MAMLD1, MAOA, MAP3K6, MAP4K2, MAPRE3, MARCKSL1, MAST1, MBOAT7, MCEMP1, MECP2, MESP1, METRN, MEX3B, MFGE8, MGP, MICA, MICB, MLLT11, MMP11, MMRN1, MORC4, MPP2, MPZL1,
MRGBP, MRPL55, MRPS6, MST1, MST1L, MT3, MTERF4, MTMR11, MTURN, MXRA7, MYADM, MYH10, MYL6B, MYO1A, MYO1C, MYOM1, N4BP2L2, NABP1, NAE1, NCKAP1, NCR3, NDE1, NDFIP2, NDRG2, NECTIN3,
NEDD4L, NEIL1, NFE2, NIPAL3, NIPSNAP1, NKD2, NKIRAS1, NLGN2, NLRP12, NMB, NME4, NMNAT3, NMRK1, NOXA1, NPAS1, NR2F6, NR3C1, NRBP2, NRGN, NRIP3, NRM, NRTN, NT5DC2, NT5M, NTN5,
NTNG2, NUP62CL, OCEL1, ODAD3, OTUB2, OTUD5, OVGP1, P3H3, P3H4, P4HA2, PACSIN1, PAM, PARD6A, PATJ, PCGF2, PCNX2, PCOLCE, PCSK1N, PCSK5, PDE5A, PDZD4, PDZD7, PELI2, PELO, PFKM,
PFKP, PFN2, PGAP3, PGM2L1, PHF13, PHF20, PHLDB1, PHLPP2, PIAS3, PIGX, PKN3, PLAAT3, PLAC8, PLCL2, PLEKHA4, PLEKHA5, PLEKHA8, PLEKHA8P1, PLEKHB1, PLEKHF1, PLEKHG2, PLEKHH2, PLLP, PLPP1, PLXDC1,
PLXNB1, PMEPA1, PNMA2, PODXL2, POLR3GL, POMC, POMGNT2, POU2F1, POU4F1, PPFIA3, PPIL3, PPP1R13B, PPP1R13L, PPP1R16B, PPP2R2B, PPP4R4, PRKAA1, PRKCH, PRKCQ, PRR7, PRRT1, PRRT2, PRRT3, PRUNE1, PRXL2A,
PSRC1, PTCH1, PTH2, PTK2, PTP4A3, PURB, PUS3, PWWP3A, QTGAL, RAB11FIP5, RAB33A, RAB37, RAB3IP, RAB6B, RADX, RAI2, RALA, RALGPS1, RAP1GAP, RAPGEF3, RAPGEF6, RAPGEFL1, RASGEF1A, RBM17, RCOR3,
RDH16, RECK, REEP5, REEP6, RELL2, REM2, REXO5, RFX2, RGS11, RGS9, RHOBTB3, RHOC, RHOF, RIMKLB, RIMS3, RING1, RNASE10, RNASE2, RNASE3, RNASE4, RNF113A, RNF144A, RNF157, RNF24, RNFT2,
ROBO3, RPL37, RPL39L, RPS6KA3, RPS6KA5, RTN2, RWDD2A, SALL2, SAMD1, SAMD14, SAP18, SAPCD2, SARM1, SAV1, SCAMP5, SCARF2, SCMH1, SEC62, SEL1L3, SELENOM, SEMA4D, SEMA4F, SEPTIN3, SEPTIN4, SEPTIN6,
SERPINE2, SERPINI1, SETD2, SFMBT2, SGCE, SH3BGRL2, SHISA2, SIRPB1, SIRPG, SIRT4, SLC16A11, SLC22A17, SLC25A23, SLC25A29, SLC25A37, SLC26A6, SLC29A1, SLC29A2, SLC2A14, SLC2A3, SLC30A7, SLC35D4, SLC41A3, SLC43A1, SLC44A1,
SLCO4C1, SMAD3, SMAGP, SMARCD3, SMPDL3B, SOX12, SOX4, SOX8, SP140, SP140L, SPAG4, SPARC, SPATS2, SPEF2, SPEG, SPINK2, SPON1, SPRY1, SREBF1, SRR, SS18L1, SSBP3, SSX2IP, ST8SIA1, STAG3,
STARD10, STAT4, STING1, STPG1, STRADA, STX1A, SUCNR1, SUSD3, SUSD4, SV2A, SWT1, SYNGR1, SYNGR3, SYT11, SYTL2, SYTL3, TAF8, TAFA1, TBL1X, TBL1XR1, TBL1Y, TCEA2, TCEA3, TCEAL3, TCEAL5,
TCFL5, TEAD2, TENT5C, THEM6, TIPARP, TJP3, TLCD3B, TM7SF2, TMEM106C, TMEM121, TMEM145, TMEM14A, TMEM169, TMEM200A, TMEM44, TMEM45B, TMEM59L, TMEM71, TMEM74B, TMEM9, TMIE, TMOD1, TMUB1, TNFSF4, TNFSF9,
TNNT1, TPST1, TPTEP2-CSNK1E, TRIB3, TRIM46, TRIM69, TRIM7, TRIP10, TRNP1, TRPC1, TSPAN7, TSPAN9, TTC39C, TTLL1, TUBB3, TUBB4A, TUBG2, TUFT1, TULP4, TUT4, TXLNB, UBAC2, UBQLNL, UPK1A, UST,
VCL, VXN, WDCP, WDR54, WFS1, WNT1, WNT10B, XPC, XPNPEP2, YAF2, YJEFN3, YPEL1, YPEL2, YPEL3, YPEL4, ZBTB16, ZBTB20, ZBTB21, ZDHHC9, ZFP2, ZFP82, ZFP90, ZHX3, ZNF217, ZNF219,
ZNF250, ZNF260, ZNF281, ZNF346, ZNF398, ZNF518B, ZNF526, ZNF541, ZNF580, ZNF607, ZNF775, ZNF821, ZNF827, ZSCAN2

Study: GSE30933
